Organism: Homo sapiens
Source: Harmonizome dataset NIBR DRUG-seq U2OS MoA Box Gene Expression Profiles
Set type: drug perturbation
Association: gene-drug perturbation associations by differential expression of gene following drug perturbation
Measurement: gene expression by RNA-seq

Increased expression (2):
MRPL33, MTHFD1

Decreased expression (4):
- ID1 (inhibitor of DNA binding 1)
- CLPTM1L (CLPTM1 like)
- TGM2 (transglutaminase 2)
- EMID1 (EMI domain containing 1)

Gene list: AC-86-XI84_10uM
Dose=10uM (Novartis)
